# PPM1B

Organism: Homo sapiens
Source: CM4AI KOLF21J CRISPRi Gene Perturbation Atlas, Harmonizome

Up-regulated genes (224):
ACD ACR ADAM2 ADRA1B AKNAD1 AKR1C2 ALB ALDH8A1 ALLC ALOX12 ANKRD30A APOL1 APOL3 AQP1 ASB1 AVP AVPR1A AVPR1B BHLHE40 BIN2 BTNL2 C11orf91 C1orf105 C8orf33 CALD1
CALHM5 CAPN9 CCDC152 CCDC87 CCN5 CDKN2B CFH CLEC5A CPED1 CPN2 CPNE6 CROCC2 CRYBA1 CST5 CTRB1 CXCL2 CXCR5 CYP3A4 DAW1 DCAF17 DEFB109B DMAC2 DNAAF6 DOLPP1 DUOXA2
EBF2 EBLN1 EIF3CL ERICH6B FABP12 FAM131C FAM151A FAM177B FAM3D FGF17 FGR FOLR2 FOXD4 GABRA4 GALNT15 GCNT4 GGN GJA3 GLYAT GOLGA8Q GPC6 GPR85 GSTA5 H3C13 HAND1
HAS1 HCST HHIPL2 HJURP HLA-DOB HMGB4 HNF1B HPR HS3ST6 HSF2 HTD2 HTR3C HTRA4 HUWE1 IFNE IL16 IL27 IL31RA ITFG1 ITGAL KCNS2 KMT2C KRT15 KRT39 LAX1
LCT LMCD1 LOC102723971 LOC124900192 LOC124902436 LRRC70 LRRC74A LRRC75B LTF LY6G6D MAP3K19 MARCHF6 MEGF10-DT MFAP5 MMP12 MORC2 MPIG6B MPL MRLN MS4A13 MST1 MYEOV MYO1F MYOM3 MZB1
NEUROD4 NEXN NFYC NGB NHERF4 NICN1 NIPA1 NKX2-5 NLRP2 NOM1 NPIPA7 NR2F1 NWD2 NYAP2 OR14A2 OR4M2 OR52N1 OR56B2 PADI6 PAQR6 PAX6 PCDHA3 PGR PIGC PIP
PLA1A PLA2G4C PLAAT4 PLCB4 PLGLB1 PRADC1 PRSS12 PRSS21 PSG3 PSMG2 PTPRH PTPRT RAET1L RASSF6 RAX2 RBMS2 RCOR3 RELB REN RGL1 RGS22 RGS8 RNF148 ROPN1 ROPN1L
RSPH10B RSPH10B2 RUVBL2 S100A1 SCN10A SEC13 SERINC4 SFTA2 SIM2 SIX2 SLC19A1 SLC28A2 SLC30A2 SLC35G6 SLC46A2 SLC5A1 SOFU1 SPDYE8 SPIN1 SPRYD4 ST8SIA4 STOX1 STPG3 SYT5 TAL2
TAS2R19 TBC1D8 TBCK TBX1 TBX20 TBX22 TDRD6 TEDC1 TIGIT TMEM132C TP53RK TRPM1 TRPM2 TSPAN19 TTC16 TUBB8B UGT1A6 VSTM2B WNT11 WNT5B ZCWPW1 ZNF556 ZNF586 ZSCAN29
